# CRCGN017_MCF10A.WT.HP_24H:H06

Organism: Homo sapiens
Source: Harmonizome dataset Carcinogenome Chemical Perturbation Carcinogenicity Signatures
Set type: small molecule perturbation
Association: gene-small molecule perturbation associations by differential expression of gene following small molecule perturbation
Measurement: gene expression by L1000 assay

hexylresorcinol 11.27 um perturbation at 24 h in MCF10A.WT.HP (Carcinogenome)

Increased expression (12):
- DYRK3 (dual specificity tyrosine phosphorylation regulated kinase 3)
- SLC37A4 (solute carrier family 37 member 4)
- HBB (hemoglobin subunit beta)
- PLSCR1 (phospholipid scramblase 1)
- HBA1 (hemoglobin subunit alpha 1)
- SNX11 (sorting nexin 11)
- MAMLD1 (mastermind like domain containing 1)
- PTGS2 (prostaglandin-endoperoxide synthase 2)
- HSD17B11 (hydroxysteroid 17-beta dehydrogenase 11)
- ZNF451 (zinc finger protein 451)
- RAB3A (RAB3A, member RAS oncogene family)
- DECR2 (2,4-dienoyl-CoA reductase 2)

Decreased expression (17):
KIF14 LAP3 MRPS16 UQCR10 CANT1 BASP1 KRT14 DNAJC9 CD58 TRAPPC3 ASPM NUDT13 DNM1L SEC24C REEP5 DNA2 FIRRM
